Abcb4 KO mouse GSE4612 sample 312
Mus musculus, Enrichr library Gene Perturbations from GEO

Study: GSE4612
Set type: genes differentially expressed after knockdown, knockout, mutation or overexpression of the named gene
Resource: http://www.ncbi.nlm.nih.gov/geo/

Up-regulated or higher (356):
Mbl2, Fh1, Ugdh, Serpina10, Arpc2, Apoa5, Gpt, Ermp1, Irf7, Ifi27l2b, Apoe, Bnip3, Usp2, Rpl17-ps10, Mdh2, Oplah, Gpx4, Cryz, Cebpa, Reln, C2, Mpeg1, Cdh1, Hgd, Por,
BC094435, Ubb-ps, Ctsa, Gstp1, Rnaset2a, Bhmt, Gckr, B2m, Ppia, Rps3, Hsp90ab1, Ctsb, Igfbp7, Apof, Fga, Ephx1, Chdh, Sat1, Psme2, Cyp7a1, Itih3, Dynlrb1, Gsta1, Selenow, Slc25a5,
Vdac1, Fn1, Serpina6, Atp6v0c, Rab1b, H2-Q10, Col3a1, Lgals3bp, Mfge8, Apoc2, Ctsz, Lrp1, Mgp, Eno1b, Bgn, Vps28, Slc25a47, H2bc13, Iscu, Igtp, Dhcr7, Cltc, 3930401B19Rik, Slc2a2, Anxa5,
Nfe2l2, Gas6, Gm10709, Aprt, Eppk1, LOC100503055, Neat1, Pcyox1, Lgmn, Gnai2, Hpn, Calr, Grn, Errfi1, Copz1, Aqp8, Aldh1a7, Tyrobp, Lyz2, Dcn, Eif5a, Psmb7, Creb3l3, Ces1g, Dbp,
Mlf2, Clu, Cst3, Atp5f1b, Serping1, Itm2b, Esd, Rbp1, Polr2l, Cdhr5, Septin9, Serpinb6a, Wasf2, Lum, H2-K1, Grina, Coxfa4, Pdcd6, Gm5526, Tmsb4x, Hspb1, C4b, Tpi1, Ppp1ca, Lpin2,
Fkbp1a, Tmt1b, Hmgcs1, Cyp4a12a, Rnf145, Cyp2a12, Ifitm3, Herpud1, Slpi, Tapbp, Gpi1, H2-T23, Ccl9, Gss, Gng5, Sparc, Serpinc1, Psmb8, Zdhhc12, Gc, Hexa, Ly6d, C3, Clec4f, Nckap1,
1200015M12Rik, Tspan4, Pcna, Fbp1, Fmo1, Rpl41, Fdps, Sptan1, Cfl1, Bsg, Slc38a3, Litaf, Acadm, Mif, Gm16374, Acp5, 2010003K11Rik, Arhgdia, Tm4sf4, Gpt2, Cyp2c23, P2rx4, Krt8, Tgm2, Vamp8,
Rpl22l1, Cp, Cstb, Sec61g, Cyp2f2, Rps15a, Sult1a1, Lap3, Apol9b, Shisa5, Rpl12, Ghitm, Mknk2, Plac8, Aldob, Spint2, Plpp2, Dap, Npc2, Morf4l2, Ube2v1, Msrb1, Klf15, Hspd1, C4bp,
F12, Comt, Hpx, Pah, Cisd1, 0610005C13Rik, C1s1, Lrg1, Ost4, Rplp1, Ttpa, Mmp15, Ndufa3, Myl12b, S100a10, Csf1r, Trf, Alb, Rdh9, Saa2, Hacd2, Pglyrp2, Ptma, Ctsh, Bst2,
Lgals1, Fmo5, Cyp2a5, Sdhc, Tmsb10, Uox, Atox1, Cd81, Phyh, Actb, Mup7, Rtn4, Ahsg, Ctsd, Ifih1, Upp2, Jund, H2-D1, Steap4, C1qc, Tmem176a, Gsta2, Msmo1, Scd1, Fasn,
Reep6, C1qa, Ctdsp1, H2-Aa, Fdx1, Hhex, Parp16, Gstk1, Rras, P4hb, Saa1, Cyb5r3, Gsta4, Ywhah, Slc25a39, Dhcr24, Anp32b, Selenbp1, Pck1, Lcn2, Apoa4, Pnpo, Psme1, Gulo, Gamt,
Hp, Ambp, Lpl, Rack1, Rarres2, Rplp2, Lsr, Sema4g, Lamp1, Gstm3, Lyz1, E430024C06RIK, Cnn3, Tmem176b, Txn1, Fth1, Gm12481, C6, Psap, Gapdh, Cpn1, Abhd14b, Rplp0, Serpina3n, Cideb,
Mcl1, Krt18, Lgals9, Gstm1, Myl6, Cd74, Tuba1b, Tgtp1, Psmb9, Cyp2c70, Gm8225, Qprt, Slc39a4, Ccnd1, Copa, Ifi47, Cfi, Ubd, Ly6a, Nfkbia, Gabarap, Eif6, Alas1, Cd5l, Dgat2,
H2-T22, Pcbd1, Csnk2b, Igfbp4, Thrsp, Abcc3, Asgr2, Ctsl, App, Serpind1, Akr1a1, Serpinf2, Myh9, LOC100504949, S100a11, Gpx1, Tax1bp3, Cystm1, Tmem150a, Ftl1, MARC2, Capns1, Clptm1l, Hrg, Actg1,
Pfn1, AW112010, Ass1, Ctss, Nadk, Gm5805

Down-regulated or lower (244):
Abcb4, Abcd3, Acaa1a, Acadsb, Acadvl, Acat1, Acox1, Acsl1, Acsl5, Acsm1, Adh1, Adtrp, Afm, Agt, Agxt, Ahcy, Akr1c14, Akr1c6, Akr7a5, Aldh1a1, Aldh6a1, Aldh9a1, Aox3, Apob, Apoc3,
Apoc4, Apoh, Arg1, Atf5, Atp5mc3, Atp5me, Atp5mf, Atp5mk, Atp5po, BC021614, C8a, C8g, C9, Ca3, Cat, Cbs, Cdo1, Cela1, Ces1c, Ces1d, Ces1e, Ces1f, Ces2a, Ces3b, Chchd10,
Chchd2, Clpx, Cox6c, Cpox, Creld2, Crot, Csad, Scp2, Cyb5a, Cyp1a2, Cyp27a1, Cyp2c29, Cyp2c50, Cyp2c54, Cyp2d10, Cyp2d13, Cyp2d26, Cyp2e1, Cyp2j5, Cyp3a25, Cyp4a10, Cyp7b1, Cyp8b1, Dcxr, Ddc,
Ddt, Dio1, Crp, Dnajb9, Dnase2a, Dpyd, Ebp, Ech1, Eci2, Eif2b4, Eif3b, Eif5, Elovl2, Elovl3, Elovl5, Ephx2, Ero1a, Fabp1, Fads1, Fau, Fermt2, Fetub, Fgb, Fgg, Fpgs,
G0s2, Gclc, Gclm, Galt, Ghr, Glo1, Gm13430, Gm19579, GM20253, GM3601, Gm4076, Gm6402, Grhpr, Gsta3, Haao, Hacl1, Hamp, Hao1, Hba-a2, Hebp1, Hibadh, Higd1c, Hmgcs2, Hpd, Hsd11b1,
Hsd3b2, Hsd3b5, Hsd3b7, Hspa5, Id2, Idh1, Igfbp2, Inmt, Insig2, Itih4, Khk, Klkb1, Kng1, Leap2, Lifr, Manf, Marchf6, Mmd, Mrfap1, Mt1, Mug1, Mug3-ps, Mup10, Mup3, Mup5,
Nat8f1, Ndrg2, Ndufa1, Ndufa12, Ndufa6, Ndufb10, Ndufb11, Ndufb5, Ndufb7, Ndufb8, Ndufb9, Ndufs8, Ndufv2, Nr0b2, Nudt7, Oat, Oaz1, Osgin1, Pank1, Pgrmc1, Phlda1, Plin2, Rbp4, Polr2i, Pon1,
Ppp1r3c, Proc, Qdpr, Rcl1, Rdh7, Retsat, Rgn, Rida, Rpl13, Rpl14, Rpl26, Rpl27a, Rpl31-ps12, Rpl34, Rpl35a, Rpl36, Rpl36al, Rpl38, Rpl39, Rpl8, Rps11, Rps14, Rps17, Rps27a, Rps27rt,
Rps28, Rps29, Rps3a1, Rpsa, Sco2, Sdc4, Sdhb, Selenop, Serpina1a, Serpina1b, Serpina1c, Serpina3k, Serpina3m, Sgk2, Slc10a1, Slc22a1, Slc22a30, Slc22a7, Slc25a20, Slc27a2, Slc27a5, Slco1a1, Sod1, Sord, Srebf1,
Sult5a1, Syvn1, Tdo2, Tfg, Tfpi2, Tlcd4, Tm7sf2, Tmbim6, Tsc22d1, Ttr, Tuba1c, Tuba4a, Ubc, Ugt2b1, Ugt2b5, Upb1, Uqcrb, Vcp, Wfdc21
